Set: Etamivan
Species: Homo sapiens
Database: Enrichr library LINCS L1000 Chem Pert Consensus Sigs
Set type: genes differentially expressed after treatment with a drug or compound
Resource: https://maayanlab.cloud/sigcom-lincs/#/Download

Up-regulated or higher (244):
ABCC4 ADAMDEC1 ADD3 ADSL AFF1 AGTR1 AHCY AKAP12 ALCAM ALDH1A1 ALDH5A1 ANKRD55 ANXA1 ASRGL1 ATP5MC2 BANK1 BASP1 BEX4 BIK BMX C1QBP C1S C2CD5 CA2 CALB1
CBFB CCDC81 CCL13 CCL19 CCNB2 CD81 CDC20 CDCA4 CDKN1B CDKN2C CEACAM5 CHN1 CITED2 CKS2 CLCN3 CLDN7 CLEC11A COBL COL15A1 COLEC12 CRISP3 CRK CSF2RB CST1 CST3
CST4 CTBP2 CTNNB1 CXCL1 CXCL14 CXCL8 CXCL9 CYFIP1 DAXX DKK1 DLGAP5 DNAJC15 DNAJC6 DPEP1 DUT EFCAB14 EIF1AY EIF2S3 EPCAM ESRP1 F13A1 FABP1 FAM111A FAM171A1 FGF13
FGL2 FOLR1 FOXJ3 FRAT2 FTH1 FXR1 FYB1 FZD5 GALC GALNT12 GHR GINS1 GREM1 GTSE1 HELLS HFE HHEX HMGA1 HOXB6 HOXB7 HOXC6 HSD11B2 HSPA1A HSPA4 IARS2
IGF2BP3 IMPDH2 IPCEF1 IRS2 ITGA2B JUP KCNJ2 KDM5D KDSR KHDRBS3 KRAS LEFTY1 LEPROT LGR5 LIN28A LMO2 LOXL2 LRIG1 LRRFIP1 LSG1 LXN LY75 LYN MAF MAGEA3
MAP7 MARCKS MBD2 MBOAT7 MGAM MID1 MID1IP1 MME MMP1 MMP12 MMP9 MT1E MT1F MT1G MT1H MUC2 MYB MYL6B NDN NEK2 NEO1 NFE2L3 NOX1 NPC2 NPY1R
NR2F2 NR3C2 NRGN NRIP1 NRN1 NTS NUP50 PARM1 PCDH9 PCK1 PCLAF PCNA PDGFRA PDZD8 PF4 PIR PLCB3 PLCE1 PLEKHJ1 PLK2 PLOD2 PLSCR4 PON2 POSTN PPBP
PPP3R1 PRKAR2B PTTG1 RACGAP1 RASSF2 RBM3 REG1A RPS4Y1 RRS1 RTN3 SAT1 SATB2 SECTM1 SGK1 SHTN1 SLC12A2 SLC15A2 SLC26A2 SLC26A3 SLC27A2 SLC37A4 SLC39A8 SLC4A4 SLCO1B3 SLIRP
SNTB2 SNX5 SOBP SOD2 SOX17 SPINT2 SPOCK1 ST13 STAG3 STK39 STXBP2 SUCLG2 SYBU TBC1D4 TCEAL9 TCIM TCL1A TFPI THOC2 TIMM9 TKT TLE1 TMEM9B TNFRSF11B TNFSF10
TOX TRIB2 TRIM2 TRIM28 TSPAN14 TSPAN8 TSPYL5 TYMS UBE2C UBQLN2 VCL WEE1 XK YTHDF1 YTHDF2 ZNF281 ZNF580 ZNF721 ZWINT

Down-regulated or lower (246):
MFAP4, AQP1, NPC1, LYPD3, KLF10, YME1L1, PELI1, TSPAN13, HERPUD1, BCAT1, CNN1, TRIB1, PTGIS, IRF8, G0S2, DFFA, PLCB1, TSC22D3, ADGRL2, ITGAE, TAGLN2, PTN, GNAS, PKP1, HYAL1,
PDZK1IP1, NRP1, DHRS2, PLAC8, APBB2, CD1D, GPM6B, COBLL1, ALDH7A1, GPR87, FEZ1, IDH2, SVIL, MMP7, TCEA2, MN1, NDNF, MAOB, ATXN1, AKR1C1, ABCA1, MMP19, IL13RA2, KRT1, MYO9B,
TRPS1, IL10RA, PTPRZ1, CHMP4A, TPSB2, VPS72, LCN2, TBC1D9, SLCO4A1, MB, MCOLN1, NES, IMPA2, ORM1, AUTS2, HAX1, HSPA13, TM4SF1, CD36, FHL1, KLK5, CX3CL1, ADARB1, STUB1, GUK1,
RBP1, ADH1B, GNE, S100A2, SLPI, CLEC3B, WFDC1, DUSP11, DDIT3, RARRES2, RPS6KA2, SLC38A1, FMO2, ELN, THBS2, IFRD1, ELOVL4, SIRT3, HMG20B, HACD1, TES, HSPB7, UFM1, ASNS, CEP57,
FRY, TNIP1, EFS, SDS, STON1, TACSTD2, DDIT4, SERPINB5, LPL, NID1, SFTPC, SERPINA3, LPAR6, EDNRA, CRABP2, RIT1, SDC1, CBS, MX1, PCP4, AQP3, ACTC1, CASP3, PITPNC1, DCUN1D4,
RAB20, RSF1, POLD4, KRT14, FXYD1, UVRAG, CD200, KRT15, HMOX1, CHD9, IL1A, DNTT, LPIN1, UPP1, RAP1GAP2, KYNU, ECI1, PBX3, ITGAL, TMEM45A, OBSL1, PIK3C2A, MKNK1, CES1, GAB2,
GPX7, GNA15, IRAK1, HPCAL1, TCP11L1, CFB, LAMB3, ABCG1, METTL22, NDRG1, SERTAD2, ANXA6, PGBD5, ACKR1, SUPV3L1, SFTPA2, MET, CSTA, S100A9, SOX11, ASS1, CHI3L1, TXNIP, S100A8, RASL12,
STK10, CNPY3, SMTN, ADA, SPON1, HOPX, DES, AGTPBP1, CIB1, CREB1, ATP11B, PCOLCE2, SFTPB, SLC39A6, PPP1R3C, FGFBP1, FXYD5, ALAS1, RBP4, MFAP2, TNS1, NREP, LSP1, FNDC3A, AGT,
VNN1, KRT5, AKR1C2, TRIM29, SCGB2A2, FLRT3, PCOLCE, KRT17, SRC, CD8A, MEIS2, AKAP13, SLC6A15, SH3TC1, SNX7, AKR1C3, HYOU1, SEMA3C, GSTA4, CAPG, AAMDC, TRIB3, GAL, P2RX4, IFI44,
TUFT1, AZGP1, CLIC4, SC5D, INPP5A, ID4, IFI30, SHB, CD48, PROM1, FBP1, TTC39A, SRP72, JCHAIN, NOTCH2NLA, DCTN4, SRD5A1, GPX3, PHKA1, IFI44L, PGGHG
